# PDXDC1

Organism: Homo sapiens
Source: Harmonizome dataset CM4AI KOLF21J CRISPRi Gene Perturbation Atlas
Set type: gene perturbation
Association: gene-gene perturbation associations by differential expression of gene A following perturbation of gene B
Measurement: gene expression by RNA-seq

pyridoxal-dependent decarboxylase domain containing 1.  (NCBI Entrez Gene Database, 23042)

Increased expression (245):
RBM46, CCDC163, TNFRSF18, CTSF, AQP3, DBT, ULBP3, OXT, FRAT1, IL40, TRIM72, PROB1, C19orf67, NLRP10, EDN3, FLACC1, IZUMO1, CITED1, EXOC1L, CPNE8-AS1, GCNT3, MEPE, NTRK2, FAM167A, EBAG9,
SLC6A7, LRRD1, SLC25A45, RRAD, TNFSF15, CABP4, CX3CL1, SPINK4, BSND, GLUD2, RALYL, MPEG1, NCF1, MS4A4E, RBM14, PDE7B, GPR21, NPIPA7, RFX6, LBX2, AAMP, CLNK, VSX1, MID1IP1, MYO1A,
GALR3, TMC2, GMNC, LGI1, SP7, GFI1, ANKRD34A, C11orf87, BRINP3, NCKAP1L, NOTUM, GUCY2F, SLC30A4, MEIKIN, OVCH1, TMPRSS11A, TMSB15C, RO60, H2BC1, EIF2S3B, ARX, ROPN1B, FIMP1, ST7L, MIOX,
C10orf53, IMPG2, STYXL2, H3-5, LOC124902436, MDFIC2, GNG5B, IHO1, CLEC20A, CFAP107, H1-8, ODAPH, CCDC187, PALS1, OR8G1, CLEC6A, VSX2, TEX101, OAS2, ACOT1, CBY2, KLK1, ZNF99, P2RY8, TSSK4,
SBK3, CKM, ANXA13, LTB, ASZ1, GDF9, GPR85, ARMS2, NPFF, SLC12A3, MYOT, IL5, S1PR5, TMPRSS11F, PRRX1, KCNA6, GSTT2B, FATE1, C11orf91, AQP9, NANOGNB, SALL4, C2orf66, SLC6A13, SLC13A2,
RGS13, ARHGAP20, FAM25C, MC5R, OAZ3, IER5L, KCNC2, CASS4, GBA3, A3GALT2, RND2, PAGE4, CLEC4D, BCL2L15, MYH7B, SERPINB8, ETV3L, C10orf105, C22orf31, DRC1, SRD5A2, OR52N4, SLC6A20, TH, TG,
C22orf42, P2RY13, COX7B2, SERPINA6, IL1A, CEACAM8, RNF225, RGS4, DMRTA2, FOXS1, DEFB134, PMCH, PLEKHH3, FAM81B, CYP4B1, TEX36, TGM4, ANXA1, GPRC5D, HRG, NLRP1, NLRP3, PRG2, PASD1, PRAP1,
GPAT2, ICAM4, CARNS1, FUT3, CSNK2A3, ITIH1, THEMIS, ABCA6, WFDC12, TMEM86A, PRDM1, KCNJ16, HMG20A, COPS4, SYNDIG1L, GPC6, CD52, EMSY, TCHP, MAP3K14, ERICH6, CFAP47, GABPB1, CHADL, NMU,
ADCY9, PNPLA4, SH3GLB2, SETD4, CLK2, ZNF585B, CHCT1, DKC1, MLKL, ANKAR, RELA, SYTL2, TULP2, VTA1, PDCD2L, TMEM64, SRPK1, EP300, RAB11FIP4, SH3BP5, CELSR2, NCKAP5L, MYL9, EPHB4, FUCA2,
NEK5, MGAT4A, C19orf53, SH3KBP1, ALG12, RACGAP1, ZKSCAN1, CHLSN, MARK1, TMEM185A, DRG2, TTLL5, TBC1D8B, FNBP1, TRIM47, LIN7B, HTR1A, AAAS, JMJD4, ST6GALNAC5

Decreased expression (112):
- SPON2 (spondin 2)
- BBS12 (Bardet-Biedl syndrome 12)
- TP53INP2 (tumor protein p53 inducible nuclear protein 2)
- CSGALNACT1 (chondroitin sulfate N-acetylgalactosaminyltransferase 1)
- RBM11 (RNA binding motif protein 11)
- PDXDC1 (pyridoxal dependent decarboxylase domain containing 1)
- TIPE1 (TNF alpha induced protein 8 like 1)
- CEP85L (centrosomal protein 85L)
- FAM186B (family with sequence similarity 186 member B)
- PUDP (pseudouridine 5'-phosphatase)
- MS4A12 (membrane spanning 4-domains A12)
- DES (desmin)
- SCN7A (sodium voltage-gated channel alpha subunit 7)
- NRBP2 (nuclear receptor binding protein 2)
- SNAI2 (snail family transcriptional repressor 2)
- SOST (sclerostin)
- PPEF1 (protein phosphatase with EF-hand domain 1)
- CBFA2T3 (CBFA2/RUNX1 partner transcriptional co-repressor 3)
- AGBL1 (AGBL carboxypeptidase 1)
- TMEM38B (transmembrane protein 38B)
- ARHGEF38 (Rho guanine nucleotide exchange factor 38)
- MYL5 (myosin light chain 5)
- PRICKLE4 (prickle planar cell polarity protein 4)
- RUNDC3B (RUN domain containing 3B)
- LBP (lipopolysaccharide binding protein)
- SLC5A11 (solute carrier family 5 member 11)
- CXCL2 (C-X-C motif chemokine ligand 2)
- H1-0 (H1.0 linker histone)
- LOC390937
- STRADA (STE20 related adaptor alpha)
- RGPD1 (RANBP2 like and GRIP domain containing 1)
- GDA (guanine deaminase)
- TFPI (tissue factor pathway inhibitor)
- C8orf74 (chromosome 8 open reading frame 74)
- KIF2C (kinesin family member 2C)
- FOXJ1 (forkhead box J1)
- SLC26A3 (solute carrier family 26 member 3)
- SERTM1 (serine rich and transmembrane domain containing 1)
- HCLS1 (hematopoietic cell-specific Lyn substrate 1)
- LRRIQ4 (leucine rich repeats and IQ motif containing 4)
- EGR2 (early growth response 2)
- ANKRD53 (ankyrin repeat domain 53)
- ELFN2 (extracellular leucine rich repeat and fibronectin type III domain containing 2)
- KLF4 (KLF transcription factor 4)
- PLXNB2 (plexin B2)
- PDCD1LG2 (programmed cell death 1 ligand 2)
- PRUNE1 (prune exopolyphosphatase 1)
- S100B (S100 calcium binding protein B)
- ERVW-1 (endogenous retrovirus group W member 1, envelope)
- RADX (RPA1 related single stranded DNA binding protein, X-linked)
- NUFIP1 (nuclear FMR1 interacting protein 1)
- CDH22 (cadherin 22)
- RPS28 (ribosomal protein S28)
- HS3ST1 (heparan sulfate-glucosamine 3-sulfotransferase 1)
- TMEM171 (transmembrane protein 171)
- KIFC3 (kinesin family member C3)
- FERMT1 (FERM domain containing kindlin 1)
- PNPLA5 (patatin like domain 5, triacylglycerol lipase)
- CHST11 (carbohydrate sulfotransferase 11)
- ESRRG (estrogen related receptor gamma)
- SF3A3 (splicing factor 3a subunit 3)
- MAN2A2 (mannosidase alpha class 2A member 2)
- TNN (tenascin N)
- DLL1 (delta like canonical Notch ligand 1)
- TRANK1 (tetratricopeptide repeat and ankyrin repeat containing 1)
- MMS22L (MMS22 like, DNA repair protein)
- ZFHX4 (zinc finger homeobox 4)
- CYTH2 (cytohesin 2)
- PPA1 (inorganic pyrophosphatase 1)
- CCDC25 (coiled-coil domain containing 25)
- EMID1 (EMI domain containing 1)
- ENTPD4 (ectonucleoside triphosphate diphosphohydrolase 4)
- RAPGEF6 (Rap guanine nucleotide exchange factor 6)
- SRSF4 (serine and arginine rich splicing factor 4)
- TRNT1 (tRNA nucleotidyl transferase 1)
- FBXO25 (F-box protein 25)
- COL18A1 (collagen type XVIII alpha 1 chain)
- TNNC1 (troponin C1, slow skeletal and cardiac type)
- TPBG (trophoblast glycoprotein)
- ZNF548 (zinc finger protein 548)
- SNRPA (small nuclear ribonucleoprotein polypeptide A)
- MAF1 (MAF1 negative regulator of RNA polymerase III)
- JDP2 (Jun dimerization protein 2)
- ZNF783 (zinc finger protein 783)
- RPL38 (ribosomal protein L38)
- AGGF1 (angiogenic factor with G-patch and FHA domains 1)
- APBA2 (amyloid beta precursor protein binding family A member 2)
- LGALS1 (galectin 1)
- ATAD2B (ATPase family AAA domain containing 2B)
- CDC50A (cell division cycle 50 P4-ATPase accessory subunit A)
- HSPA4L (heat shock protein family A (Hsp70) member 4 like)
- TENT2 (terminal nucleotidyltransferase 2)
- MYO5A (myosin VA)
- TDRD1 (tudor domain containing 1)
- CRMP1 (collapsin response mediator protein 1)
- REV3L (REV3 like, DNA directed polymerase zeta catalytic subunit)
- ACY1 (aminoacylase 1)
- RFTN2 (raftlin family member 2)
- TBK1 (TANK binding kinase 1)
- KCTD6 (potassium channel tetramerization domain containing 6)
- GUSB (glucuronidase beta)
- NEK4 (NIMA related kinase 4)
- MATN1 (matrilin 1)
- MRPS22 (mitochondrial ribosomal protein S22)
- GRHPR (glyoxylate and hydroxypyruvate reductase)
- MOGAT1 (monoacylglycerol O-acyltransferase 1)
- MIEF1 (mitochondrial elongation factor 1)
- GTF3C4 (general transcription factor IIIC subunit 4)
- ZNF3 (zinc finger protein 3)
- UBE2J1 (ubiquitin conjugating enzyme E2 J1)
- MAGT1 (magnesium transporter 1)
- PAICS (phosphoribosylaminoimidazole carboxylase and phosphoribosylaminoimidazolesuccinocarboxamide synthase)
